Set: CA-96-UO48_1uM
Species: Homo sapiens
Database: Harmonizome dataset NIBR DRUG-seq U2OS MoA Box Gene Expression Profiles
Description: Dose=1uM, 4,4'-Dimethoxybenzil, Carboxylesterase Inhibitors targeting CES1, CES2, CES3, CES1P1, CES5A (Novartis, 71043)
Link: https://pubchem.ncbi.nlm.nih.gov/compound/71043
Set type: drug perturbation
Association: gene-drug perturbation associations by differential expression of gene following drug perturbation
Measurement: gene expression by RNA-seq

Increased expression (54):
- VAPA (VAMP associated protein A)
- PGP (phosphoglycolate phosphatase)
- COPZ1 (coat protein complex I subunit zeta 1)
- TNNT1 (troponin T1, slow skeletal type)
- MYL6 (myosin light chain 6)
- RHOG (ras homolog family member G)
- RPS9 (ribosomal protein S9)
- CDC20 (cell division cycle 20)
- PHPT1 (phosphohistidine phosphatase 1)
- HSPB1 (heat shock protein family B (small) member 1)
- CSNK2B (casein kinase 2 beta)
- PPP2R1A (protein phosphatase 2 scaffold subunit Aalpha)
- PRAF2 (PRA1 domain family member 2)
- LGALS3BP (galectin 3 binding protein)
- ATOX1 (antioxidant 1 copper chaperone)
- COX7C (cytochrome c oxidase subunit 7C)
- CTSD (cathepsin D)
- MRPL37 (mitochondrial ribosomal protein L37)
- PCBP2 (poly(rC) binding protein 2)
- SF3B6 (splicing factor 3b subunit 6)
- MAPK12 (mitogen-activated protein kinase 12)
- MORF4L2 (mortality factor 4 like 2)
- EXTL3 (exostosin like glycosyltransferase 3)
- NDUFS5 (NADH:ubiquinone oxidoreductase subunit S5)
- NOC4L (nucleolar complex associated 4 homolog)
- ZNF740 (zinc finger protein 740)
- KRT81 (keratin 81)
- POLR2L (RNA polymerase II, I and III subunit L)
- GPS1 (G protein pathway suppressor 1)
- GNAS (GNAS complex locus)
- CPA4 (carboxypeptidase A4)
- SNRPA (small nuclear ribonucleoprotein polypeptide A)
- LAGE3 (L antigen family member 3)
- COX8A (cytochrome c oxidase subunit 8A)
- VPS28 (VPS28 subunit of ESCRT-I)
- PASD1 (PAS domain containing repressor 1)
- DNAI1 (dynein axonemal intermediate chain 1)
- GNB2 (G protein subunit beta 2)
- ERH (ERH mRNA splicing and mitosis factor)
- PRRX2 (paired related homeobox 2)
- MCM7 (minichromosome maintenance complex component 7)
- DDTL (D-dopachrome tautomerase like)
- LSM7 (LSM7 homolog, U6 small nuclear RNA and mRNA degradation associated)
- INAFM1 (InaF motif containing 1)
- NRM (nurim)
- SNU13 (small nuclear ribonucleoprotein 13)
- EIF6 (eukaryotic translation initiation factor 6)
- DHPS (deoxyhypusine synthase)
- PRMT1 (protein arginine methyltransferase 1)
- RPL18 (ribosomal protein L18)
- PIH1D1 (PIH1 domain containing 1)
- CALR (calreticulin)
- MATN3 (matrilin 3)
- KRT17 (keratin 17)

Decreased expression (149):
NME1-NME2 RPS12 ENDOG UQCRH RPSA FAM32A RPL11 RACK1 EEF1D GSTT2 SUB1 TMA7 JPT1 NENF CLPTM1L ZFAND3 ST13 GJD3 SDF2 RPL3 DCTN5 JTB GLS2 TMSB10 RPS17
COA3 NELFE FLRT2 ITM2C PTRH2 PPP2R2A MLF1 RPL19 MAPKAP1 JOSD2 RPL14 XAGE1A MRPL41 ARHGEF10 TBC1D22A KLF13 RPL15 MUS81 MYORG COMMD6 NADK AP1G1 SDAD1 TXNL4A KRT10
PCNP CREB5 RPS10 ST20-MTHFS DNMT1 ARL3 RPS3 PSMC2 HDAC2 OGDHL RPS26 ITPR3 WWOX IGSF9 TOE1 CLTCL1 RNF26 ATPAF2 ADIPOR1 VIM VCP RPL12 FUZ STX1A NDUFA1
FAM3A CISD1 SPAG7 FOXK1 UQCRQ RAB21 TFDP1 RBM12 KIF23 NDUFS2 TUBB6 ZFYVE21 DDX24 RPAIN MYEOV YBX3 VPS35 SDR42E1 TPST1 TAF13 RPL4 PAFAH1B2 ATP5PF DUT CIZ1
NPEPPS NKTR CGRRF1 HMGN4 STMN1 MRPL17 LMNB1 RAB14 CMTM3 MRPL13 TPRG1L DKK3 RPL8 CCDC85B ARFGAP1 MRPL21 DGUOK LAMTOR2 SIVA1 RTF1 RPL32 ARF4 MPC2 COA4 OSTC
AHCY SNX3 IFT20 WDR82 ANAPC11 SERF1A ACTG1 NRAS SEC61B SLC19A1 TM2D3 HJURP RPL34 CDKN1C NBEAL1 UQCR10 MCU ELAC1 RPL35 LARP6 HPS1 MSH2 ZCCHC17 NACA
